# BRD-K40219231

Organism: Homo sapiens
Source: Harmonizome dataset LINCS L1000 CMAP Chemical Perturbation Consensus Signatures
Set type: small molecule perturbation
Association: gene-small molecule associations by differential expression of gene following small molecule perturbation
Measurement: gene expression by L1000 assay

Increased expression (234):
LINC03124 LONRF3 NUTF2 OR1A1 TSPY1 PACC1 NME1 RPL4 R3HCC1L SIRPA MGST2 BTNL2 ABCA4 SNX29 LENEP SYNGR2 ZBTB44 FRMD4A NPHS1 MYCNOS SYK BTBD18 SLC66A1 NOS1AP PRAMEF11
POLR2J RLBP1 TMA7 ZNF557 GPR75 H4C1 ALOX15B WIF1 SULT2B1 NTSR2 REPS1 TBXAS1 GJC1 ADPRH SLC66A3 IRF5 CHRNA5 TTC39A MCPH1 EIF2S3 TMEM164 SERPINB13 FCF1 SLC6A14 PHAF1
JPT2 RPL23AP32 CDKL2 NOD2 BTF3 PTPRB PRDX6 HNF1B ENTPD6 OR1F2P CCL1 RAB30 BRD7P3 TAPT1 BCAS3 ADCYAP1R1 ACSBG1 SLC1A2 PI15 CCT5 QPCTL CST5 NECTIN1 TRIP10 IGFLR1
CD80 WNT7A KCNA2 SWAP70 SLC31A2 EMP2 TOMM22 PPT1 B3GNT3 DHX58 EPPK1 RPS14P3 JPT1 AMIGO2 FEV TAS2R7 POLR2J2 AGMAT WNT10B LINC01260 MBTD1 HNRNPL RPL3L PILRA C3orf36
LINC01565 MDM4 KLHL28 RPL12 PSMC1 HOXB1 ARSF COX5A RBPJL EEF1B2 CA6 RPS2 PHC3 PRKG2 SLC13A4 ELP6 DLX4 ADI1 MAPK8 DCAF4 ALDH3B2 CBFB OR1D2 STRN ADAP2
NKX2-5 GREB1L SEC11A SPR ANXA5 ASF1B TECR DCLK2 YY1 SSR4 ATP5MC2 PMS2P5 SCAF4 GCNT3 BTG2-DT CENPX ARAP2 TEX13B SLC68A1 RNF186 PVT1 ZBTB24 CDT1 DDT SAP30BP
STT3A GOLGA2P5 EBLN2 OR2H2 MAB21L2 ACVRL1 NAAA ZNF440 IZUMO4 NPHP1 CARD14 NDC1 GJB4 TMED10 LY86 ORC1 RANBP17 SCD RPL15 GRIA1 GRK4 RBBP4 GPR32 ERN2 RNF185
MED31 OCA2 RPL31 EFR3A CENPM TFCP2L1 BTNL8 DNASE1L2 HAUS7 ABHD4 BPY2 ASB7 SLIRP NBR2 CSE1L PRRG3 CCDC7 ACAT2 SFMBT1 SMPD2 ATP6V0B PSMD11 RASGRF1 IL36R TBC1D9B
MIA SGPP1 MAGI1 KRT76 SEPTIN8 NAGPA TESC SLURP1 RGS10 WDR4 SLC35F6 EOLA1 GPC5 FBXL8 PTTG1IP ZNF207 BRME1 WWC1 EMX1 MTCL2 ASPHD1 PRPF4 PHB1 ARHGEF10 SLC6A7
TRAM1 POM121L2 FBXO24 OR12D2 DISC1 ZBTB25 BDNF PHF20L1 WNT8B

Decreased expression (191):
PAFAH1B1, PENK, MMP8, COL6A2, MMP9, COL5A1, TOP2A, EHHADH, BPI, B4GALT5, GYPE, TRIM58, ADGRG3, EMILIN1, TRIB2, LUM, COL1A2, ARG1, OLFML3, MASP2, RND3, SVIL, SYNE1, CEACAM8, RAB1B,
FGF9, APOA2, WWOX, COL3A1, CLCA2, CHRD, CYP7A1, FGF7, ARHGAP35, JUND, NES, COL1A1, ACOX2, CBLN1, CKAP4, GREM2, ZC3H12A, COL16A1, RPL6, ISLR, ENOX2, DMPK, CD248, AHSG, WNT5A,
CDH11, SULT2A1, ADAM12, RALA, CRTAP, CCN4, RHCE, GSTM4, DCN, MYLK, CYP3A4, ALAS2, S100A8, MAN1C1, DALRD3, TP53I11, RSBN1, DNTTIP2, GTF2E2, SLC2A2, SOX13, OGDHL, H2AZ1, PTN, BBS9,
SHISAL1, MTTP, SNAPC1, NCKAP1, DHRS1, THRA, PADI4, MFN2, LIPC, C11orf24, APOB, PYGL, PMP22, TMOD1, CEP104, NID2, CTSK, SH3GL2, COL6A1, MMP2, CISD1, NCF1C, TPM1, EXTL2, CXCL1,
GRB7, H6PD, ADAMTS2, ADGRA2, TOMM70, LIMA1, PTGFR, NDN, RPS15A, ISL1, CXCL6, PPFIA1, OLFML1, PCOLCE, S100A9, VNN1, C1R, HLX, PCF11, REN, IGF2BP2, TPST1, PGLYRP1, MSL1, EXOC2,
LDLRAP1, SMYD3, STIM1, MAP1B, PEX14, PDZRN3, CTSL, ZNF580, ECT2, CXCL8, EDNRA, S100A12, HEPH, KIAA0586, IL6R, SERPINH1, SIRT4, TCEA2, GRK6, DDHD2, GYPA, FAM50B, SLC25A11, GSDMB, GFI1B,
DEFA4, FKBP9, TRHDE, ST3GAL1, NDUFV1, JHY, NABP1, ZDHHC18, RBFOX2, PLPP3, KAZN, CADM3, GNPDA1, IL4R, SERPIND1, MIER2, CDO1, BHMT2, CYP2C8, IGHMBP2, EIF2AK3, COL15A1, CALCB, IL24, FAM149B1,
GAS6, NUMA1, GPR162, SOX11, SCAMP5, COL18A1, DDR2, TCF7L1, COL6A3, PGAP3, SALL1, NHERF2, ECM2, SUCLG1, NALF1, WASL
